# LJP005 HCC515 24H-geldanamycin-3.33

Organism: Homo sapiens
Source: Enrichr library LINCS L1000 Chem Pert
Set type: genes differentially expressed after treatment with a drug or compound
Resource: https://clue.io/

Up-regulated or higher (99):
- ABCC5 (ATP binding cassette subfamily C member 5)
- ABHD4 (abhydrolase domain containing 4, N-acyl phospholipase B)
- AFF1 (ALF transcription elongation factor 1)
- AGR2 (anterior gradient 2, protein disulphide isomerase family member)
- AHSA1 (activator of HSP90 ATPase activity 1)
- AKR1C1 (aldo-keto reductase family 1 member C1)
- AKR1C2 (aldo-keto reductase family 1 member C2)
- AVPI1 (arginine vasopressin induced 1)
- BAG3 (BAG cochaperone 3)
- BPIFA1 (BPI fold containing family A member 1)
- CARMIL1 (capping protein regulator and myosin 1 linker 1)
- CCDC28A (coiled-coil domain containing 28A)
- CDK19 (cyclin dependent kinase 19)
- CITED2 (Cbp/p300 interacting transactivator with ED-rich tail 2)
- COL11A1 (collagen type XI alpha 1 chain)
- COL5A2 (collagen type V alpha 2 chain)
- CRELD2 (CRELD disulfide isomerase 2)
- CRYAB (crystallin alpha B)
- DLK1 (delta like non-canonical Notch ligand 1)
- DNAJA1 (DnaJ heat shock protein family (Hsp40) member A1)
- DNAJB1 (DnaJ heat shock protein family (Hsp40) member B1)
- DNAJB9 (DnaJ heat shock protein family (Hsp40) member B9)
- EIF4B (eukaryotic translation initiation factor 4B)
- ELF5 (E74 like ETS transcription factor 5)
- EPHX1 (epoxide hydrolase 1)
- ERMP1 (endoplasmic reticulum metallopeptidase 1)
- FN1 (fibronectin 1)
- FXR1 (FMR1 autosomal homolog 1)
- GADD45B (growth arrest and DNA damage inducible beta)
- GLUL (glutamate-ammonia ligase)
- GPC3 (glypican 3)
- GPX2 (glutathione peroxidase 2)
- GPX3 (glutathione peroxidase 3)
- GREB1 (growth regulating estrogen receptor binding 1)
- H2AC6 (H2A clustered histone 6)
- H2BC5 (H2B clustered histone 5)
- HEY1 (hes related family bHLH transcription factor with YRPW motif 1)
- HMGCS1 (3-hydroxy-3-methylglutaryl-CoA synthase 1)
- HMOX1 (heme oxygenase 1)
- HS2ST1 (heparan sulfate 2-O-sulfotransferase 1)
- HSP90B1 (heat shock protein 90 beta family member 1)
- HSPA1A (heat shock protein family A (Hsp70) member 1A)
- HSPA6 (heat shock protein family A (Hsp70) member 6)
- HSPA8 (heat shock protein family A (Hsp70) member 8)
- HSPH1 (heat shock protein family H (Hsp110) member 1)
- HYOU1 (hypoxia up-regulated 1)
- IGHMBP2 (immunoglobulin mu DNA binding protein 2)
- IRX5 (iroquois homeobox 5)
- KLHL24 (kelch like family member 24)
- KRT13 (keratin 13)
- LCN2 (lipocalin 2)
- MAGED1 (MAGE family member D1)
- MAOA (monoamine oxidase A)
- MERTK (MER proto-oncogene, tyrosine kinase)
- MLLT11 (MLLT11 transcription factor 7 cofactor)
- MSMB (microseminoprotein beta)
- MYL9 (myosin light chain 9)
- NAV2 (neuron navigator 2)
- NAXD (NAD(P)HX dehydratase)
- NEU1 (neuraminidase 1)
- NR1H2 (nuclear receptor subfamily 1 group H member 2)
- NUDT9 (nudix hydrolase 9)
- NUPR1 (nuclear protein 1, transcriptional regulator)
- ODC1 (ornithine decarboxylase 1)
- P4HA2 (prolyl 4-hydroxylase subunit alpha 2)
- PCDH9 (protocadherin 9)
- PCGF1 (polycomb group ring finger 1)
- PDIA3 (protein disulfide isomerase family A member 3)
- PER1 (period circadian regulator 1)
- PIK3R3 (phosphoinositide-3-kinase regulatory subunit 3)
- POU2AF1 (POU class 2 homeobox associating factor 1)
- PPIB (peptidylprolyl isomerase B)
- PRSS23 (serine protease 23)
- QPRT (quinolinate phosphoribosyltransferase)
- RALGDS (ral guanine nucleotide dissociation stimulator)
- RCN1 (reticulocalbin 1)
- RGS2 (regulator of G protein signaling 2)
- ROBO1 (roundabout guidance receptor 1)
- S100P (S100 calcium binding protein P)
- SAT1 (spermidine/spermine N1-acetyltransferase 1)
- SEC31A (SEC31 homolog A, COPII component)
- SELENOP (selenoprotein P)
- SERPINH1 (serpin family H member 1)
- SLC11A2 (solute carrier family 11 member 2)
- SLC7A7 (solute carrier family 7 member 7)
- SPR (sepiapterin reductase)
- SPRR3 (small proline rich protein 3)
- SSBP2 (single stranded DNA binding protein 2)
- ST13 (ST13 Hsp70 interacting protein)
- STK26 (serine/threonine kinase 26)
- SULF1 (sulfatase 1)
- THBS4 (thrombospondin 4)
- TIMP3 (TIMP metallopeptidase inhibitor 3)
- TSPAN4 (tetraspanin 4)
- TSPYL5 (TSPY like 5)
- UCP2 (uncoupling protein 2)
- VAV3 (vav guanine nucleotide exchange factor 3)
- XBP1 (X-box binding protein 1)
- XIST (X inactive specific transcript)

Down-regulated or lower (140):
- SCGB1D2 (secretoglobin family 1D member 2)
- CPOX (coproporphyrinogen oxidase)
- AKAP12 (A-kinase anchoring protein 12)
- HOPX (HOP homeobox)
- MCAM (melanoma cell adhesion molecule)
- LIF (LIF interleukin 6 family cytokine)
- DPYSL2 (dihydropyrimidinase like 2)
- DNMT1 (DNA methyltransferase 1)
- ELOVL6 (ELOVL fatty acid elongase 6)
- CDK2 (cyclin dependent kinase 2)
- CALML5 (calmodulin like 5)
- BHLHE40 (basic helix-loop-helix family member e40)
- OSBPL10 (oxysterol binding protein like 10)
- FEN1 (flap structure-specific endonuclease 1)
- TMEM109 (transmembrane protein 109)
- CD44 (CD44 molecule (IN blood group))
- IGFBP3 (insulin like growth factor binding protein 3)
- LIG1 (DNA ligase 1)
- IER3 (immediate early response 3)
- ARL4C (ARF like GTPase 4C)
- IFI16 (interferon gamma inducible protein 16)
- PXMP2 (peroxisomal membrane protein 2)
- LRRC17 (leucine rich repeat containing 17)
- TYMS (thymidylate synthetase)
- DDX3Y (DEAD-box helicase 3 Y-linked)
- MCM2 (minichromosome maintenance complex component 2)
- FXYD5 (FXYD domain containing ion transport regulator 5)
- CCNE2 (cyclin E2)
- ITGA6 (integrin subunit alpha 6)
- EIF1AY (eukaryotic translation initiation factor 1A Y-linked)
- CDCA4 (cell division cycle associated 4)
- CDC6 (cell division cycle 6)
- IL17RB (interleukin 17 receptor B)
- PRSS3 (serine protease 3)
- GATA2 (GATA binding protein 2)
- CTPS1 (CTP synthase 1)
- CAPN2 (calpain 2)
- CCL2 (C-C motif chemokine ligand 2)
- CENPU (centromere protein U)
- ASRGL1 (asparaginase and isoaspartyl peptidase 1)
- CHAF1A (chromatin assembly factor 1 subunit A)
- ZCCHC24 (zinc finger CCHC-type containing 24)
- SOX9 (SRY-box transcription factor 9)
- RRM2 (ribonucleotide reductase regulatory subunit M2)
- SFN (stratifin)
- EZH2 (enhancer of zeste 2 polycomb repressive complex 2 subunit)
- TNC (tenascin C)
- CD47 (CD47 molecule)
- EPHB2 (EPH receptor B2)
- RFC2 (replication factor C subunit 2)
- DHFR (dihydrofolate reductase)
- ID2 (inhibitor of DNA binding 2)
- PRIM1 (DNA primase subunit 1)
- ABCA8 (ATP binding cassette subfamily A member 8)
- HAT1 (histone acetyltransferase 1)
- KLF4 (KLF transcription factor 4)
- MYC (MYC proto-oncogene, bHLH transcription factor)
- POLE (DNA polymerase epsilon, catalytic subunit)
- TFDP1 (transcription factor Dp-1)
- VRK1 (VRK serine/threonine kinase 1)
- DTL (denticleless E3 ubiquitin protein ligase adapter)
- ADCY1 (adenylate cyclase 1)
- ELK3 (ETS transcription factor ELK3)
- ID1 (inhibitor of DNA binding 1)
- MAN1C1 (mannosidase alpha class 1C member 1)
- SFRP1 (secreted frizzled related protein 1)
- USP1 (ubiquitin specific peptidase 1)
- JUN (Jun proto-oncogene, AP-1 transcription factor subunit)
- STX1A (syntaxin 1A)
- PDGFRA (platelet derived growth factor receptor alpha)
- GNG12 (G protein subunit gamma 12)
- KRT1 (keratin 1)
- PLAT (plasminogen activator, tissue type)
- PHLDA2 (pleckstrin homology like domain family A member 2)
- MCM5 (minichromosome maintenance complex component 5)
- FAR2 (fatty acyl-CoA reductase 2)
- MPZL2 (myelin protein zero like 2)
- SCGB2A1 (secretoglobin family 2A member 1)
- TMSB15A (thymosin beta 15A)
- FOSL1 (FOS like 1, AP-1 transcription factor subunit)
- NT5DC2 (5'-nucleotidase domain containing 2)
- DUSP6 (dual specificity phosphatase 6)
- RFC4 (replication factor C subunit 4)
- PCNA (proliferating cell nuclear antigen)
- HLA-DPB1 (major histocompatibility complex, class II, DP beta 1)
- EPHA2 (EPH receptor A2)
- PUS7 (pseudouridine synthase 7)
- TLE1 (TLE family member 1, transcriptional corepressor)
- TK1 (thymidine kinase 1)
- RPS4Y1 (ribosomal protein S4 Y-linked 1)
- DEGS1 (delta 4-desaturase, sphingolipid 1)
- H4C3 (H4 clustered histone 3)
- IL13RA2 (interleukin 13 receptor subunit alpha 2)
- MCM6 (minichromosome maintenance complex component 6)
- RNASEH2A (ribonuclease H2 subunit A)
- ALDH1A3 (aldehyde dehydrogenase 1 family member A3)
- RRM1 (ribonucleotide reductase catalytic subunit M1)
- RPS6KA1 (ribosomal protein S6 kinase A1)
- PLAU (plasminogen activator, urokinase)
- PNMA2 (PNMA family member 2)
- IER2 (immediate early response 2)
- MYBL2 (MYB proto-oncogene like 2)
- RMI1 (RecQ mediated genome instability 1)
- SNAI2 (snail family transcriptional repressor 2)
- MCM3 (minichromosome maintenance complex component 3)
- FGFR3 (fibroblast growth factor receptor 3)
- PAQR4 (progestin and adipoQ receptor family member 4)
- EIF5A (eukaryotic translation initiation factor 5A)
- L1CAM (L1 cell adhesion molecule)
- BRCA1 (BRCA1 DNA repair associated)
- HELLS (helicase, lymphoid specific)
- UNG (uracil DNA glycosylase)
- ASF1B (anti-silencing function 1B histone chaperone)
- CDKN1A (cyclin dependent kinase inhibitor 1A)
- PTGS1 (prostaglandin-endoperoxide synthase 1)
- GINS1 (GINS complex subunit 1)
- POLE2 (DNA polymerase epsilon 2, accessory subunit)
- PMEPA1 (prostate transmembrane protein, androgen induced 1)
- CDT1 (chromatin licensing and DNA replication factor 1)
- CDC45 (cell division cycle 45)
- GINS2 (GINS complex subunit 2)
- MELK (maternal embryonic leucine zipper kinase)
- MSH2 (mutS homolog 2)
- TLCD3A (TLC domain containing 3A)
- CARD10 (caspase recruitment domain family member 10)
- MCM4 (minichromosome maintenance complex component 4)
- MCM7 (minichromosome maintenance complex component 7)
- HLA-DPA1 (major histocompatibility complex, class II, DP alpha 1)
- MCM10 (minichromosome maintenance 10 replication initiation factor)
- PTGDS (prostaglandin D2 synthase)
- PCK1 (phosphoenolpyruvate carboxykinase 1)
- MAPK9 (mitogen-activated protein kinase 9)
- C3 (complement C3)
- DNAJC9 (DnaJ heat shock protein family (Hsp40) member C9)
- CXCL14 (C-X-C motif chemokine ligand 14)
- DUSP7 (dual specificity phosphatase 7)
- HNRNPAB (heterogeneous nuclear ribonucleoprotein A/B)
- SUV39H1 (SUV39H1 histone lysine methyltransferase)
- F2RL1 (F2R like trypsin receptor 1)
- CKLF (chemokine like factor)
